Set: SUCLG2
Species: Homo sapiens
Database: Harmonizome dataset CM4AI KOLF21J CRISPRi Gene Perturbation Atlas
Description: succinate-CoA ligase, GDP-forming, beta subunit. This gene encodes a GTP-specific beta subunit of succinyl-CoA synthetase. Succinyl-CoA synthetase catalyzes the reversible reaction involving the formation of succinyl-CoA and succinate. Alternate splicing results in multiple transcript variants. Pseudogenes of this gene are found on chromosomes 5 and 12. [provided by RefSeq, Apr 2010] (NCBI Entrez Gene Database, 8801)
Set type: gene perturbation
Association: gene-gene perturbation associations by differential expression of gene A following perturbation of gene B
Measurement: gene expression by RNA-seq

Increased expression (224):
C10orf53 RASGRF1 SOAT2 PODN BTBD18 RNASE9 TDO2 ITIH6 GSTT2 ETV2 BHMT2 TREML1 MUC22 PRG3 TMEM89 NEUROG3 TTLL8 KCNE4 CD22 AMIGO3 R3HDML OR10G4 LRRC38 CLCNKB ATP6V0D2
SPINK14 GCSAM ST18 SLCO1C1 GATA6 TGM7 HNF1B SPDYE2B PGPEP1L ANGPTL3 IL37 PRG2 CD34 RGPD4 UBA7 C4orf17 UGT1A8 LOC107986837 PRICKLE4 SLC16A11 OR8A1 ADGRE3 PTTG2 RXFP2 OR2A7
CEMP1 LRRD1 CD6 ELAVL4 NDRG1 PLVAP TBX21 SLC35G5 DPEP2 SIRPB1 C1orf141 FAM221B PABPC1L2B GYPB IL1R2 MYOT MYH13 PAX7 AWAT2 AWAT1 FOXR1 TKTL1 AADACL4 IL6 SKOR2
HAPLN2 AMTN P2RY6 TRPM8 CFB PRR35 SPATA9 EXOC1L PRPH ZNF843 CATIP SPRR2E COL17A1 TMA7B SMIM45 C2CD4A UBE2L5 TTC9B SEPTIN12 EMP1 CFAP107 TRIM50 SLCO2B1 CTXN2 GSTA2
PHACTR3 PDK4 IL18RAP CLEC18A ESPNL SPATA16 PNMA6F MOBP MYLK2 MOS LYPD5 PLCD4 BCL2L15 LHX5 ZIM2 TP63 SYNGR4 PLPP4 TTR SLITRK6 PTH1R ZNF726 MGAT4A CABP7 MBOAT4
DYTN PLN OR3A3 PRSS54 SCP2D1 DMTN SHOX ABCA13 C20orf202 NUTM2F DDC KCNK3 GIPC3 CFAP119 MAB21L4 CAMK2B TPSG1 OR10R2 CCDC198 CLRN1 SPATA31A1 BTNL3 LORICRIN POF1B GP5
ZNF703 RNF112 DEPP1 P3R3URF NIFK LRRC49 VMP1 KCNIP2 EHD4 ARPIN GGACT DUSP6 TADA2A TANC2 ZDHHC20 ANKRD18B RSPH10B RHBG LTC4S CRAMP1 NAT2 ADAM21 NKX3-1 PI15 TMCO1
EDEM1 COPA CEP152 RIPOR2 TMEM108 SLC29A3 COL20A1 DSP RAP1A PAGR1 RADIL NIF3L1 ATP6V0A4 HHAT PKD2L1 NIT2 GULP1 CWF19L2 IRGM COX8C FAM153A TMEM272 LRCH2 ZNF70 COL16A1
LYRM7 ATP13A3 NBPF1 KDM2A LBH CALN1 ZCCHC7 ZSCAN2 ZNF248 NSDHL C10orf95 NOMO1 SPDYE2 FAM81A ZNF625 SLC8A1 SRGAP2 ARRB1 C5 B3GLCT THAP6 ASIC2 SH2D4B GSTO2

Decreased expression (105):
SLC6A3, SEMA4F, HIVEP3, CDC42BPG, CDK3, TAS2R31, WDR18, KLHDC8A, PROB1, CD300A, WNK4, NPIPB8, C17orf78, NOD2, PXDC1, NFE2, PCDHB13, FRK, OVOL1, ABCG5, HAS1, SUSD2, GJB5, C6orf58, PARVG,
IRF2-DT, C17orf114, AMN, FGR, CALML4, PEAK3, SPATS1, ADAM29, NPFFR1, NACA2, KMO, TCEA3, SLC28A1, AFAP1L2, CEP44, PARP9, GLYCTK, NINJ1, FGF4, EEF1B2, RNF138, CACNB4, ZNF614, SHC2, RBM20,
CBY1, SUCLG2, NPAS1, C1orf210, DYRK2, TBCB, CRK, CSDE1, KIAA2012, ATP13A4, EGFLAM, LYG2, LINC02798, TINF2, ZBTB12, BCAN, FAS, COL4A5, VGLL4, BCAS2, UCKL1, RALGAPA1, PTS, PAPSS1, TMEM63C,
EFR3A, DPY19L4, ICOSLG, LY6E, ACOT7, TPO, ANKHD1, CFD, CFAP43, SOX21, GMIP, PPP1R37, DAP3, VDR, EIF3D, TSHZ3, DARS1, COMMD6, EXT2, ARMC6, VMA12, DPH7, PDXK, PDHX, PIK3R2,
NFE2L1, STK25, MMP25, RMDN1, HMGN2
